# Genes Changed In Astrocytes Of R6/2 Vs WT PMID32681824

Organism: Mus musculus
Source: Enrichr library HDSigDB Mouse 2021
Set type: gene signatures collected for Huntington's disease research
Resource: https://www.hdinhd.org/

Genes (149):
- Adam23 (a disintegrin and metallopeptidase domain 23)
- Adcy2 (adenylate cyclase 2)
- Adcy5 (adenylate cyclase 5)
- Adgrb3 (adhesion G protein-coupled receptor B3)
- Ank2 (ankyrin 2, brain)
- Apoe (apolipoprotein E)
- Appl2 (adaptor protein, phosphotyrosine interaction, PH domain and leucine zipper containing 2)
- Arhgap26 (Rho GTPase activating protein 26)
- Arhgap5 (Rho GTPase activating protein 5)
- Asic2 (acid-sensing ion channel 2)
- Atp1a2 (ATPase, Na+/K+ transporting, alpha 2 polypeptide)
- Atp1b2 (ATPase, Na+/K+ transporting, beta 2 polypeptide)
- Atp2b1 (ATPase, Ca++ transporting, plasma membrane 1)
- Auts2 (autism susceptibility candidate 2)
- B3galt1 (UDP-Gal:betaGlcNAc beta 1,3-galactosyltransferase, polypeptide 1)
- Bcan (brevican)
- Cadm1 (cell adhesion molecule 1)
- Camk2d (calcium/calmodulin-dependent protein kinase II, delta)
- Cd81 (CD81 antigen)
- Cdh19 (cadherin 19, type 2)
- Ckb (creatine kinase, brain)
- Clmn (calmin)
- Clu (clusterin)
- Cpe (carboxypeptidase E)
- Cpeb4 (cytoplasmic polyadenylation element binding protein 4)
- Crlf3 (cytokine receptor-like factor 3)
- Csmd1 (CUB and Sushi multiple domains 1)
- Cspg5 (chondroitin sulfate proteoglycan 5)
- Cst3 (cystatin C)
- Ctnna2 (catenin alpha 2)
- Dclk1 (doublecortin-like kinase 1)
- Ddhd1 (DDHD domain containing 1)
- Dlg2 (discs large MAGUK scaffold protein 2)
- Dtna (dystrobrevin alpha)
- Eda (ectodysplasin-A)
- Ednrb (endothelin receptor type B)
- Efr3b (EFR3 homolog B)
- Ephb1 (Eph receptor B1)
- Erbb4 (erb-b2 receptor tyrosine kinase 4)
- F3 (coagulation factor III, tissue factor)
- Fam13c (family with sequence similarity 13, member C)
- Farp1 (FERM, ARH/RhoGEF and pleckstrin domain protein 1)
- Fgf12 (fibroblast growth factor 12)
- Fgf14 (fibroblast growth factor 14)
- Fgfr2 (fibroblast growth factor receptor 2)
- Fjx1 (four jointed box 1)
- Fnbp1 (formin binding protein 1)
- Frmd4a (FERM domain containing 4A)
- Gja1 (gap junction protein, alpha 1)
- Gli3 (GLI-Kruppel family member GLI3)
- Gnao1 (guanine nucleotide binding protein, alpha O)
- Gpc5 (glypican 5)
- Gphn (gephyrin)
- Gpm6b (glycoprotein m6b)
- Gpr158 (G protein-coupled receptor 158)
- Gpr37l1 (G protein-coupled receptor 37-like 1)
- Grin2c (glutamate receptor, ionotropic, NMDA2C (epsilon 3))
- Grk3 (G protein-coupled receptor kinase 3)
- Grm3 (glutamate receptor, metabotropic 3)
- Hdac9 (histone deacetylase 9)
- Hivep3 (human immunodeficiency virus type I enhancer binding protein 3)
- Hspa8 (heat shock protein family A (Hsp70) member 8)
- Htra1 (HtrA serine peptidase 1)
- Igfbp5 (insulin-like growth factor binding protein 5)
- Igsf8 (immunoglobulin superfamily, member 8)
- Il18 (interleukin 18)
- Il1rapl1 (interleukin 1 receptor accessory protein-like 1)
- Kcnip4 (Kv channel interacting protein 4)
- Kcnma1 (potassium large conductance calcium-activated channel, subfamily M, alpha member 1)
- Kirrel3 (kirre like nephrin family adhesion molecule 3)
- Lrmda (leucine rich melanocyte differentiation associated)
- Lrp1b (low density lipoprotein-related protein 1B)
- Lsamp (limbic system-associated membrane protein)
- Luzp2 (leucine zipper protein 2)
- Macf1 (microtubule-actin crosslinking factor 1)
- Magi2 (membrane associated guanylate kinase, WW and PDZ domain containing 2)
- Mertk (MER proto-oncogene tyrosine kinase)
- Mfge8 (milk fat globule EGF and factor V/VIII domain containing)
- Mgat5 (mannoside acetylglucosaminyltransferase 5)
- Mmd2 (monocyte to macrophage differentiation-associated 2)
- Msi2 (musashi RNA-binding protein 2)
- Msmo1 (methylsterol monoxygenase 1)
- Ncam1 (neural cell adhesion molecule 1)
- Nckap5 (NCK-associated protein 5)
- Nlgn1 (neuroligin 1)
- Nrxn1 (neurexin I)
- Nrxn3 (neurexin III)
- Ntm (neurotrimin)
- Ntsr2 (neurotensin receptor 2)
- Nwd1 (NACHT and WD repeat domain containing 1)
- Nxn (nucleoredoxin)
- Pcdh7 (protocadherin 7)
- Pcp4 (Purkinje cell protein 4)
- Pcyt2 (phosphate cytidylyltransferase 2, ethanolamine)
- Pde10a (phosphodiesterase 10A)
- Penk (preproenkephalin)
- Phactr1 (phosphatase and actin regulator 1)
- Phactr3 (phosphatase and actin regulator 3)
- Phf21a (PHD finger protein 21A)
- Phkg1 (phosphorylase kinase gamma 1)
- Phlpp1 (PH domain and leucine rich repeat protein phosphatase 1)
- Pla2g7 (phospholipase A2, group VII (platelet-activating factor acetylhydrolase, plasma))
- Plpp3 (phospholipid phosphatase 3)
- Ppp3ca (protein phosphatase 3, catalytic subunit, alpha isoform)
- Prdx6 (peroxiredoxin 6)
- Prex2 (phosphatidylinositol-3,4,5-trisphosphate-dependent Rac exchange factor 2)
- Ptn (pleiotrophin)
- Ptprd (protein tyrosine phosphatase receptor type D)
- Ptprt (protein tyrosine phosphatase receptor type T)
- Ptprz1 (protein tyrosine phosphatase receptor type Z, polypeptide 1)
- Rcan2 (regulator of calcineurin 2)
- Rgs20 (regulator of G-protein signaling 20)
- Rgs6 (regulator of G-protein signaling 6)
- Robo1 (roundabout guidance receptor 1)
- Robo2 (roundabout guidance receptor 2)
- Rorb (RAR-related orphan receptor beta)
- Rtn1 (reticulon 1)
- S1pr1 (sphingosine-1-phosphate receptor 1)
- Sash1 (SAM and SH3 domain containing 1)
- Scn4b (sodium channel, type IV, beta)
- Sfxn5 (sideroflexin 5)
- Sgcd (sarcoglycan, delta (dystrophin-associated glycoprotein))
- Sgcz (sarcoglycan zeta)
- Sgip1 (SH3-domain GRB2-like (endophilin) interacting protein 1)
- Slc1a2 (solute carrier family 1 (glial high affinity glutamate transporter), member 2)
- Slc4a4 (solute carrier family 4 (anion exchanger), member 4)
- Slco1c1 (solute carrier organic anion transporter family, member 1c1)
- Sorbs1 (sorbin and SH3 domain containing 1)
- Spag5 (sperm associated antigen 5)
- Sparcl1 (SPARC-like 1)
- Spock3 (sparc/osteonectin, cwcv and kazal-like domains proteoglycan 3)
- Sptbn1 (spectrin beta, non-erythrocytic 1)
- St3gal4 (ST3 beta-galactoside alpha-2,3-sialyltransferase 4)
- Syne1 (spectrin repeat containing, nuclear envelope 1)
- Tenm2 (teneurin transmembrane protein 2)
- Timp3 (tissue inhibitor of metalloproteinase 3)
- Tnfrsf19 (tumor necrosis factor receptor superfamily, member 19)
- Tra2a (transformer 2 alpha)
- Trpm3 (transient receptor potential cation channel, subfamily M, member 3)
- Trps1 (transcriptional repressor GATA binding 1)
- Tspan7 (tetraspanin 7)
- Ttr (transthyretin)
- Ttyh1 (tweety family member 1)
- Ugp2 (UDP-glucose pyrophosphorylase 2)
- Vegfa (vascular endothelial growth factor A)
- Wdr17 (WD repeat domain 17)
- Xylt1 (xylosyltransferase 1)
- Zeb1 (zinc finger E-box binding homeobox 1)
- Zfhx3 (zinc finger homeobox 3)

Study: PMID:32681824
